Set: BRD-A10523515_HY-11000_VCAP_6.0_h_10.0_um
Species: Homo sapiens
Database: Harmonizome dataset LINCS L1000 CMAP Signatures of Differentially Expressed Genes for Small Molecules
Set type: small molecule perturbation
Association: gene-small molecule associations by differential expression of gene following small molecule perturbation
Measurement: gene expression by L1000 assay

Increased expression (23):
- 1060P11.3
- AMD1 (adenosylmethionine decarboxylase 1)
- ANXA5 (annexin A5)
- ATP1B3 (ATPase Na+/K+ transporting subunit beta 3)
- CCL20 (C-C motif chemokine ligand 20)
- CPS1 (carbamoyl-phosphate synthase 1)
- CST3 (cystatin C)
- FLNA (filamin A)
- HMGCS1 (3-hydroxy-3-methylglutaryl-CoA synthase 1)
- HOXC6 (homeobox C6)
- LTBP3 (latent transforming growth factor beta binding protein 3)
- PEBP1 (phosphatidylethanolamine binding protein 1)
- PI3 (peptidase inhibitor 3)
- RBM47 (RNA binding motif protein 47)
- REG1A (regenerating family member 1 alpha)
- RFX5 (regulatory factor X5)
- SLC27A2 (solute carrier family 27 member 2)
- SLC39A4 (solute carrier family 39 member 4)
- SLC44A4 (solute carrier family 44 member 4)
- SLIRP (SRA stem-loop interacting RNA binding protein)
- TNFAIP2 (TNF alpha induced protein 2)
- TSPAN8 (tetraspanin 8)
- UBR7 (ubiquitin protein ligase E3 component n-recognin 7)

Decreased expression (41):
- ADGRF5 (adhesion G protein-coupled receptor F5)
- ANGPTL2 (angiopoietin like 2)
- ARMCX2 (armadillo repeat containing X-linked 2)
- AURKB (aurora kinase B)
- BAX (BCL2 associated X, apoptosis regulator)
- CD93 (CD93 molecule)
- CORO1A (coronin 1A)
- CPA3 (carboxypeptidase A3)
- CPNE3 (copine 3)
- CX3CR1 (C-X3-C motif chemokine receptor 1)
- DFFA (DNA fragmentation factor subunit alpha)
- ELAVL1 (ELAV like RNA binding protein 1)
- FHOD3 (formin homology 2 domain containing 3)
- FRS2 (fibroblast growth factor receptor substrate 2)
- GEM (GTP binding protein overexpressed in skeletal muscle)
- H4C3 (H4 clustered histone 3)
- HEY1 (hes related family bHLH transcription factor with YRPW motif 1)
- HSD17B6 (hydroxysteroid 17-beta dehydrogenase 6)
- IL1B (interleukin 1 beta)
- ITGA4 (integrin subunit alpha 4)
- KIT (KIT proto-oncogene, receptor tyrosine kinase)
- MAN2A1 (mannosidase alpha class 2A member 1)
- MEIS2 (Meis homeobox 2)
- MFAP2 (microfibril associated protein 2)
- MPZL2 (myelin protein zero like 2)
- NIBAN1 (niban apoptosis regulator 1)
- NID1 (nidogen 1)
- PRTN3 (proteinase 3)
- RAD21 (RAD21 cohesin complex component)
- RAPGEF5 (Rap guanine nucleotide exchange factor 5)
- RGCC (regulator of cell cycle)
- RGS16 (regulator of G protein signaling 16)
- RHOBTB3 (Rho related BTB domain containing 3)
- RSU1 (Ras suppressor protein 1)
- SULF1 (sulfatase 1)
- TGFB3 (transforming growth factor beta 3)
- UBE2J1 (ubiquitin conjugating enzyme E2 J1)
- VEGFA (vascular endothelial growth factor A)
- WASHC5 (WASH complex subunit 5)
- WFDC1 (WAP four-disulfide core domain 1)
- ZIC1 (Zic family zinc finger 1)
